Organism: Homo sapiens
Source: CM4AI KOLF21J CRISPRi Gene Perturbation Atlas, Harmonizome

Up-regulated genes (217):
MYF6 SLC44A3 C10orf67 GDF7 OR13A1 BNC1 DDX23 THAP8 ESAM SPDEF ZDHHC24 STXBP6 FATE1 COMMD10 UCHL1 DLX3 ZPLD1 TTC9B CNGB1 TAS2R40 OR2AG1 CUEDC2 WDR74 CHI3L2 ATP6V0D1
NHERF4 SLC7A13 ARIH1 ESRP2 GLUD2 MTNR1B UPK3BL2 MATCAP1 SLC12A3 SLC52A1 MOS FBXL14 CASQ2 KCNH4 IL1R2 GALNT5 PTK6 BCL2A1 CFAP107 PCDH8 MAGEA2 SLC38A8 LRRC61 RBSN PIWIL1
DUXA RPL41 ZSWIM2 ERICH6B VASN MYH1 CWH43 CLEC18B LTF MAPKAPK2 IFFO1 PAX6 NDUFA7 RPL10 MRC1 ZNF593OS GARIN1A SFTPB TRIM7 GBP6 MUCL1 OXGR1 TRIM31 PRR4 CALHM5
OSTN SIRT1 SBK3 SRGN PSCA CCM2 WDR83OS FMR1NB MIP TMPRSS3 GJB4 SRRM3 DEFB134 STAP1 SPEM1 PRSS1 ATP5F1A OR13G1 EPGN OR7D2 TSPO2 BIRC3 FCMR FABP9 OR51M1
SLC9A6 CFAP157 NUDT12 SCPEP1 GPD1 SLC5A11 PDLIM7 TRIM74 SCART1 TOR1A SLC25A24 DCT HES2 GML RUBCNL RNASE9 ZNF80 P2RX7 PDZRN4 TBC1D10C ERLN RHOJ CACNB4 NXPE2 TFPI
TWIST1 TEX48 GPBAR1 TIPIN HES3 DEFB109B HDAC3 ALOX15B TMEM141 SEC63 RSPH10B COL18A1 LRRC72 SDR9C7 CEP295NL SYT5 CBLN4 GAN IZUMO3 GPR149 UTS2R CPN2 OCM ARHGEF15 CHRNA1
OR52P1 LY6G6D MSL3 CLRN2 ZNF529 RGPD4 EXOSC9 SPATA2 HBE1 PCDHGB5 FOXA2 XPA ZDHHC2 SIX2 SMIM39 TRPM8 ACSL5 F2RL2 NEUROD1 ABCF3 CD79A CX3CR1 ROBO4 SPAG8 GPR83
ZNF335 ELOA2 YJEFN3 RPL38 CELA1 WDR31 FAM25A USP22 RECQL5 HMGCLL1 PDCL3 SOX12 TSC1 STMND1 PRF1 SPINT3 ISM2 SLC34A1 METAP2 TFAP2D IL25 DLX4 MS4A6E PROZ SLC29A1
ZNF804B SPATA22 PRSS41 AWAT2 VTN CTSA IRF3 OR9A4 TAF5 KCNN2 LBHD1 LRRC74B PCDHB6 PLA2G4D LHFPL7 QRFP NOG

Silenced gene: NADK
